Organism: Homo sapiens
Source: Harmonizome dataset LINCS L1000 CMAP Signatures of Differentially Expressed Genes for Small Molecules
Set type: small molecule perturbation
Association: gene-small molecule associations by differential expression of gene following small molecule perturbation
Measurement: gene expression by L1000 assay

Increased expression (86):
1060P11.3, ACBD3, ARHGEF2, ASNS, ATF3, ATF4, ATP2B1, BAG3, BIRC2, BIRC3, BTG1, CA1, CA2, CD55, CDKN1A, CEBPB, CHORDC1, CLIC4, CSRP1, CXCL8, DDIT3, DDIT4, DNAJB1, DNAJB2, DNAJB9,
EAF2, EIF2AK3, EPRS1, ETS1, FCN1, FHL2, GABPB1, GADD45A, GADD45B, GAREM1, HERPUD1, HMGCS1, HMOX1, HSPA13, HSPA1A, HSPA6, HSPB1, HSPD1, HSPH1, IER5, IFRD1, IRS2, JUN, KLF4, KLF6,
MAFF, MAP1LC3B, MBNL2, MCL1, MMP1, MTHFD2, NBPF10, NFIL3, NFKBIA, NR4A2, NRIP1, OSER1, P4HA2, PADI2, PFKFB3, PHGDH, PMAIP1, PPP1R15A, PSAP, RELB, RGS2, RIOK3, RLF, RNMT, RSRC2,
SLC1A4, TES, TNFAIP3, TNFRSF10B, TSC22D3, TXNIP, TXNL4B, UAP1, XBP1, XIST, ZNF24

Decreased expression (37):
- ATP5F1D (ATP synthase F1 subunit delta)
- B3GNT1
- CCND1 (cyclin D1)
- TGM2 (transglutaminase 2)
- HOXA10 (homeobox A10)
- CPS1 (carbamoyl-phosphate synthase 1)
- TARBP1 (tRNA guanosine 2 -O-methyltransferase TARBP1)
- TLCD3A (TLC domain containing 3A)
- UPK1B (uroplakin 1B)
- GPX3 (glutathione peroxidase 3)
- MAGEA6 (MAGE family member A6)
- HMGN3 (high mobility group nucleosomal binding domain 3)
- KANK1 (KN motif and ankyrin repeat domains 1)
- NPY (neuropeptide Y)
- CCNF (cyclin F)
- CXCL9 (C-X-C motif chemokine ligand 9)
- NTS (neurotensin)
- CHRDL1 (chordin like 1)
- PLAAT3 (phospholipase A and acyltransferase 3)
- MAGEA3 (MAGE family member A3)
- ATF5 (activating transcription factor 5)
- S100A7 (S100 calcium binding protein A7)
- TOP2A (DNA topoisomerase II alpha)
- LBR (lamin B receptor)
- SLC1A1 (solute carrier family 1 member 1)
- ALDH3A1 (aldehyde dehydrogenase 3 family member A1)
- DUSP4 (dual specificity phosphatase 4)
- WNT5A (Wnt family member 5A)
- NR2F1 (nuclear receptor subfamily 2 group F member 1)
- ASPH (aspartate beta-hydroxylase)
- JADE2 (jade family PHD finger 2)
- KIF20A (kinesin family member 20A)
- NMU (neuromedin U)
- PRSS23 (serine protease 23)
- CCNA2 (cyclin A2)
- PLK1 (polo like kinase 1)
- CXADR (CXADR cell adhesion molecule)

Set: BRD-K36007650_-666_A375_6.0_h_10.0_um
